Organism: Mus musculus
Source: Enrichr library RNAseq Automatic GEO Signatures Mouse
Set type: genes differentially expressed between conditions of a GEO RNA-seq study

Up-regulated or higher (250):
Aadac, Abca6, Abcb4, Abcc3, Abcc6, Acaa2, Acsf2, Adk, Adra1b, Afm, Agmat, Agmo, Agpat2, Agt, Ahsg, AI182371, Akr1c12, Akr1c20, Alb, Aldh1a1, Aldh2, Ambp, Amy1, Angptl3, Aox1,
Aox3, Apoa1, Apoa2, Apoa4, Apob, Apoc1, Apoc3, Apoc4, Apoe, Apof, Apoh, Apol9b, Arfgap2, Arg1, Asgr1, Asgr2, B2m, B4galnt1, Baat, Bche, Bmp1, Bst2, C1ra, C1s1, C2cd2,
C3, C4b, C4bp, C6, C8a, C8g, C9, Ca5a, Ca8, Cpb2, Cat, Cd1d1, Cd302, Cdh2, Ces1c, Ces2a, Ces2e, Ces2g, Ces3a, Cfi, Clu, Cp, Cpn2, Cps1, Creg1,
Scp2, Cyp1a2, Cyp27a1, Cyp2a12, Cyp2c29, Cyp2c37, Cyp2c50, Cyp2c54, Cyp2c67, Cyp2c70, Cyp2d10, Cyp2d22, Cyp2d40, Cyp2f2, Cyp3a11, Cyp4f14, Cyp4f15, Cyp4v3, Dcaf11, Dhrs7l, Crp, Dpy19l1, Dpyd, Dpys, Dsc2,
Dsg2, Ebp, Lbp, Elovl2, Entpd8, Epb41l4b, F10, F12, F2, F5, F7, F9, Fabp1, Fads6, Fetub, Fgb, Fgg, Fgl1, Fn1, Fndc4, Ftcd, Fxyd1, Gc, Gcgr, Gchfr,
Gjb1, Glo1, Gls2, Gnmt, Got2, Gpld1, Gstm6, Gstp1, Gulo, H2-K1, H2-Q10, Haao, Hal, Hao1, Hgfac, Hopx, Hp, Hpd, Hpx, Hsd17b13, Hspb8, Dap, Ifitm3, Iigp1c, Il1rap,
Immp2l, Inhca, Iqgap2, Itih1, Itih3, Itih4, Kcnn2, Klkb1, Kng1, Lcat, Lgals9, Lrg1, Lrp1, Maob, Gckr, Masp1, Masp2, Mat1a, Mbl1, Mbl2, Mgst1, Mims2, Mmd, Mst1, Mtarc1,
Mttp, Mug1, Mug2, Mup10, Mup3, Mup7, Ndrg2, Hrg, Nsmf, Nudt7, Onecut2, Otc, Pemt, Pglyrp2, Pgrmc1, Plg, Rbp4, Pon1, Pon3, Ppa1, Prdx4, Prg4, Proz, Pygl, Qsox1,
Rarres2, Rdh7, Rgn, Rhou, Rnase4, Scarb1, Sdc1, Sdr42e1, Sec14l2, Sec14l4, Sec16b, Sema4g, Serpina10, Serpina1a, Serpina1b, Serpina1c, Serpina1d, Serpina3k, Serpinc1, Serpind1, Serpinf1, Serping1, Slc10a1, Slc19a2, Slc25a23,
Slc27a5, Slc38a4, Slc6a12, Slco1b2, Smoc1, Tdo2, Tfr2, Tm7sf2, Tmem205, Tmprss6, Trf, Tspan31, Ttr, Ube2l6, Ugt2a3, Ugt2b1, Ugt2b34, Ugt2b36, Ugt2b5, Uox, Urah, Vkorc1, Vtn, Wfdc21, Zcchc24

Down-regulated or lower (250):
4833439L19Rik, Abca3, Abr, Acsm2, Acss1, Adam15, Adgrg1, Agap1, Agtrap, Aif1l, Akr1c21, Aktip, Aldoa, Ankrd13c, Ano6, Dao, Aph1c, App, Aqp1, Arhgap24, Arhgef16, Atp11a, Atp1b1, Atp2a3, Atp5if1,
Atp6v1a, Atp6v1b2, BC026585, Bcam, Bdh2, Ca2, Calm3, Calml4, Cbx6, Ccng1, Cd24a, Cd63, Cdh16, Cers5, Cgref1, Chpt1, Clcn5, Clcnkb, Clstn1, Cltrn, Col4a5, Cotl1, Crim1, Cryl1, Ctbp2,
Cux1, Cx3cl1, Cyba, Cyp2j11, Cyp4b1, Cystm1, Dab2, Ddr1, Dlec1, Dnajc13, Dpep1, Dzip1l, Eci3, Egf, Elovl7, Emb, Emcn, Enpp5, Enpp6, Epb41l1, Eps8, Ezr, Far1, Fbln5, Fgfr1,
Fhl1, Fmnl3, Fuca2, Fut8, Fxyd2, Galc, Galns, Galnt11, Gas6, Gipc2, Git1, Glb1, Glb1l, Glis2, Glis3, Gls, Gltp, Gng12, Gpr137b, Gpx3, Gsn, Hexb, Hk1, Hoxa10, Hoxa9,
Ids, Igf1r, Igfbp7, Iqgap1, Itgav, Itpkb, Kap, Kcnj15, Kcnj16, Kidins220, Kl, Klk1, Lama5, Lamb1, Lamb2, Ldhb, Lgmn, Lrp2, Lrpap1, Lrrc19, Lrrk2, Ly6a, Macrod2, Mal, Mapt,
Mark2, Mep1a, Mfap3l, Mfge8, Mgat3, Miox, Pfn2, Mpv17l, Mtmr11, Mtmr12, Myo15b, Myo9a, Napsa, Nipsnap2, Ntn4, Nus1, Oxct1, Pam, Paqr5, Patj, Pcolce, Pde1a, Pdha1, Pdzd2, Pdzk1,
Pdzk1ip1, Pepd, Pgap6, Ggt1, Phactr2, Phc1, Piezo1, Pigq, Pip4k2c, Pkhd1, Pkm, Pak1, Plekhb2, Plscr2, Podxl, Ppargc1a, Ppic, Ppp1r9b, Ppt1, Pkd2, Prr15l, Prss8, Ptdss2, Pth1r, Ptpdc1,
Ptpn13, Tns1, Pygb, Rab11fip3, Rap1gap2, Rapgef3, Reep5, Rgl1, Rps6ka3, Rragd, Rtn3, S100a11, Sema3b, Sestd1, Spp1, Shroom4, Slc12a1, Slc12a3, Slc13a1, Slc13a3, Slc16a4, Slc17a1, Slc18a1, Slc19a1, Slc1a1,
Slc22a17, Slc25a4, Slc34a1, Slc43a2, Slc4a4, Slc5a1, Slc5a2, Slc60a2c, Slc6a18, Slc6a20b, Slc6a8, Slc7a7, Slc9a2, Slco3a1, Smim24, Smpdl3a, Smtn, Snn, Sod3, Sorl1, Sptbn1, St14, St3gal6, St6galnac2, Stard8,
Steap2, Stx7, Sufu, Susd2, Tagln2, Tbc1d1, Tcn2, Tfcp2l1, Timp3, Tln2, Tmem116, Tmem229a, Tmprss2, Tpd52, Tspan3, Tulp3, Ugt1a7c, Ugt2b38, Ugt3a2, Umod, Vldlr, Wfdc2, Wls, Wwc2, Zc2hc1a

Gene set: Clock-Dependent Topology Circadian Behavior GSE101423 3
Study: GSE101423
